BL-077
Homo sapiens, Enrichr library LINCS L1000 Chem Pert Consensus Sigs

Set type: genes differentially expressed after treatment with a drug or compound
Resource: https://maayanlab.cloud/sigcom-lincs/#/Download

Up-regulated or higher (247):
KRT7, SIGLEC1, TPM1, TUBB6, NBEA, MEIS2, ATP6V0A4, ELOVL1, ZNF750, PIEZO1, ABCC5, NCAPD3, CCN2, LRRFIP1, STAP1, CD53, SERPINA5, PLOD2, TCN1, ST6GAL1, DHRS2, PDGFC, PTP4A1, GNE, HEG1,
PCK1, ZBED2, CXCL9, PRKACB, TFAP2C, DCBLD2, ERGIC2, ABCB1, CSGALNACT1, FBN1, CXCL12, ABCA8, PCP4, MEIS1, SINHCAF, ITGA4, GNAS, UXS1, THBS1, PLAT, NPTX1, PLA2G2A, SMC1A, LAMP5, SUN1,
RCAN1, STK17A, DNAJC9, ECM1, APOB, GPR171, DLC1, GZMA, MX1, PSCA, AKR1B10, MTUS1, ESR1, TFF1, PLCL1, KRT6A, PWP1, CYTIP, RCAN2, VSNL1, IRS1, CLPX, AMIGO2, CCN1, TGFA,
MAGEA3, ENTPD4, SFRP1, CAV1, S100A8, ATP8A1, CEMIP, TMEM43, SH3GL3, OPN3, SLC1A1, HOMER2, IDH3A, TM9SF3, ELK3, ID1, PLK2, MPZL2, ITK, COCH, GRIA2, COL4A6, CLIC5, EFR3A, SCGB1D2,
CNN3, SYNM, SERPINA3, SYCP2, RAB5C, TFPI2, EDN3, MCOLN1, CD200, SPOCK1, PRELID3B, S100A10, SERPINB9, EPHA2, CD69, S100P, SCEL, SERPINA6, FAM3C, COX17, PSMA7, PRG2, CCDC86, AHSG, P4HB,
PLAC8, NT5E, LSM5, EXT1, TIMM9, ADGRA3, MEX3D, PERP, IL1RAP, SPDEF, ADCY9, AXL, DEPTOR, MXRA7, LUC7L3, NPY1R, IQGAP2, XAF1, CD8A, ADAM19, ACTG2, CORO1A, CHN2, SGPL1, GPATCH8,
SNRPB, MAPK13, VPS28, C7, AGTR1, EPN2, P2RX5, GPX3, DPYD, ZNF512B, MSLN, NKG7, MTDH, GOLGA8A, ACSL5, UCKL1, MUC5B, PNN, IGFBP5, MPRIP, HLA-DPA1, NPY, CPB1, CAPN2, CEACAM1,
PTPN3, CSRP1, VLDLR, DPYSL3, RGS4, SCG2, MTA1, UPK1B, PAK1, TNFRSF10B, SERPINA1, KRT10, IKZF1, MOGS, CALD1, SNAP25, FKBP5, FGL2, SEC23A, AOPEP, RBPMS, CPE, CCL5, FZD6, MSMB,
HSD17B6, APLP2, LOXL2, PLPP2, CADM1, PFDN2, MAGEA6, TSPAN7, IL18, PLIN2, PAXIP1, HCLS1, GABBR1, SERPINE2, MCFD2, KCNK3, ATP8B4, SLC39A14, UBE3C, PDE3B, CTSB, TGFBI, FBXO21, MS4A6A, CD70,
DNM1L, ARG2, ALDH1A3, TGFB1I1, SHC1, LAMB1, ANXA3, CHGB, GALNT2, GLIPR1, TSPAN13, LPAR6, ADCY1, HIGD1A, PAK6, ADGRG2, PSD3, C3, CYTL1, ID3, FYB1, CLDND1

Down-regulated or lower (243):
ABCA3, ABCD3, ACAT2, ACKR3, ADD3, ADIRF, ADO, AGO3, AHCY, AK4, AKIRIN1, ALDH5A1, ALDH6A1, AMDHD2, ANK2, AQP9, ARMCX6, ATF3, ATF4, AUTS2, BAMBI, BBOX1, BCAS2, BCAS3, BCL3,
BEX3, BHLHE41, BIN1, BIRC3, BPGM, BRD2, BTG1, CCDC85B, CCNB1, CCNG2, CCRL2, CD36, CD81, CDKN1B, CDKN1C, CDKN2C, CFD, CFLAR, CHAC1, CHI3L1, CHI3L2, CHIC2, CLCN3, CLCN4, CLU,
CNOT4, COL21A1, COXFA4L2, CRABP1, CRK, CRYAB, CTSK, CXADR, CXCL3, CXCL5, CYB5A, CYP4B1, DAPK1, DDIT3, DDX3Y, DIAPH2, DMBT1, DNAJB9, DOK5, EFNA1, EIF1AY, EIF3F, ELF3, ELN, ENC1,
F8, FABP4, FABP7, FAM117A, FBP1, FDFT1, FGGY, FOXC1, FRZB, FTH1, GADD45B, GLA, GNPDA1, GOLPH3L, GPC3, GPC4, GPM6B, GPR137B, GRN, GTPBP8, HAUS2, HBP1, HMGN5, HMOX1, ICA1,
IFT27, IMPACT, IRX5, KATNA1, KCNJ2, KDM5D, KIF1A, KLHDC2, KLHL21, LAGE3, LEFTY1, LGR5, LHFPL2, LIAS, LTA4H, LTBP1, LTBP3, LYN, LZTFL1, MAFB, MAST4, MBP, MCTP1, MID1, MID1IP1,
MLF1, MME, MMP12, MMP3, MXI1, MYCL, MYL5, MYLIP, MYO5C, MYO6, NCOA1, NEBL, NENF, NFAT5, NINJ1, NME5, NOTCH1, NOTCH3, NR1D2, NR1H3, NRIP3, NRN1, NTRK2, NUP85, NVL,
NXT2, OLFM4, PAPSS1, PAPSS2, PCSK1N, PDZK1IP1, PELI1, PHGDH, PIR, PJA2, PLAAT3, PLEKHF1, PLGRKT, PLPP3, PMP22, PPP1R15A, PRAME, PRPF4, PRR7, PSPH, PTER, PTGDS, PTN, PUF60, QKI,
RAB11FIP1, RAP2A, RBM34, RGS3, RIPK2, RNF167, RNF187, RPS4Y1, RRAGC, RRAGD, RRS1, SCD, SELE, SELENBP1, SELENOP, SEMA6A, SERPINI1, SFRP4, SH3BGR, SIGIRR, SLC2A3, SLC50A1, SLC67A1, SLC6A8, SLC7A11,
SLC7A7, SNAPC1, SOX9, SPINK1, SPINT2, STC2, STEAP3, SULT1A1, SYBU, TALDO1, TBX2, TCEAL9, TCTN1, TFDP2, TFPI, TMC5, TMEM231, TMEM47, TMEM59, TNFAIP2, TNFAIP6, TNFSF13, TOB1, TP53, TP63,
TPSAB1, TPSB2, TRIB2, TSC22D1, TSPAN8, TUBA1A, TUBB2A, TUBB2B, TXNL4B, UCHL1, VTCN1, VWA5A, WFDC2, YPEL5, ZC2HC1A, ZNF331, ZNF423, ZNF721
